Organism: Homo sapiens
Source: Enrichr library RNAseq Automatic GEO Signatures Human
Set type: genes differentially expressed between conditions of a GEO RNA-seq study

Up-regulated or higher (250):
USP18, SMARCE1, MTG1, ZFHX4, CTBP2, WWC2, TPD52, STK26, MAP1B, RHOBTB1, AIFM2, DSG2, ERAP2, CDK14, GBP1, ABRAXAS2, CCDC6, TXNRD1, CRYBG1, SULT1A1, MOCOS, PCDHB7, DIO2, GBP2, BEX1,
TNFAIP6, IL7R, EPHB2, CSF1, GABARAPL1, TLK1, TJP1, CDH2, CHML, LRRCC1, PRTFDC1, TSLIG2, EPDR1, ZNF644, HLA-A, VSIR, FAR2P2, PSMD1, KRT7, PRSS12, RNF213, GNAI3, LPAR3, APOBEC3C, PCDHB5,
ANAPC11, CCDC50, MRNIP, BCCIP, CSDE1, FAM120AOS, ABCC3, SMIM10L1, EPM2AIP1, DPYSL3, HOXB5, SKA2, SNRPN, DSC2, NPLOC4, LRRFIP1, EMC3-AS1, PSME4, SLC16A3, CSNK2A1, ARHGAP29, SH3GLB1, LRRC8B, CBX1, SLC7A11,
CCDC47, AKAP12, MXD4, FMN2, TTC3P1, WIPF1, PTGR1, AKR1C1, MSANTD4, FOXK2, BACE2, F11R, MACROH2A2, MAGEA10, PLAAT3, MSRB2, DGKD, TMC6, FAM177A1, MTARC2, PKN2, PALLD, NT5DC1, DDX5, ASPH,
ZDHHC21, TUSC3, GLTP, EPRS1, ARHGAP22, TCEAL9, PDLIM4, EPB41, TUBB6, SNF8, AFTPH, CLIC2, CYP51A1, OSBPL1A, BHMT2, COX20, MME, AKR1C2, PMAIP1, KMT2A, NRIP1, LTO1, PARP14, AHCYL1, DYNLL2,
BEX3, IRX2, IFT54, ADAM33, RP11-443P15.2, UPF2, ZRANB1, TMEM200B, UBC, ZNHIT6, GCA, ACBD3, SSX2IP, CTSC, TNFRSF10A, SMARCA2, NKX6-2, KRT8, ASB1, BNIP3, TRIP12, SEMA4D, H2BC11, PSMC5, FERMT1,
HOXB7, AKAP9, MAT2A, ANKRD13A, HYI, TUBA4A, EGLN3, UBE2F, ZNF22, AP2B1, GBP3, FER, SCARB1, CISD1, MAPK8, GOLGA4, USP34, ROCK2, CCND1, LUC7L3, UBE2O, DDX52, FANCC, PLXND1, STEAP1,
DNAJA4, DZIP1L, GLB1L, ADD2, SV2A, RP11-157G21.2, TEX261, AIG1, ASL, NDUFA10, NDN, CLTC, POTEF, H4C15, VMP1, H3-3B, PCLO, UCHL1, HS3ST3A1, DUXAP9, S100A16, TRPM2, CMBL, PAK1, TMEM37,
CCT5, RHOBTB3, ZBTB20, GPRC5A, COL16A1, KCTD3, HOXB3, LAMA4, GOLIM4, IL11, CLGN, CLIP4, NABP1, WDR3, CDK1, CCDC112, PKIA, SZRD1, IFI16, HLTF, DHRS7, SLC16A1, FABP5, KCNE4, POTEE,
IMPACT, GCLM, MSL3B, MPDZ, CT45A3, FOXL2, LMAN1, SNHG33, JAKMIP3, TCEAL8, RBBP8, KTN1, CEP70, SYCP2, RRP15, SMAD3, PEX11A, MTND4P12, CDK12, NDRG4, NEDD4L, GFM1, SCRN3, SLC6A6, H3C8

Down-regulated or lower (250):
A1BG, ABL2, ACOT9, ADAM12, AFF3, AHNAK2, AKT3, ALCAM, ANKRD19P, ANO6, AP5Z1, APEH, APEX2, AR, ARL3, ARL4C, ARSJ, ASAH1, ATP2B1, ATP2B2, ATP2B4, ATP6AP2, AXIN2, B3GALT6, BCAR1,
BZW2, C8orf33, C8orf82, CAAP1, CAMK4, CCAR2, CCDC107, CDH11, CDH6, CDKN2A, CDKN2B, CHRDL1, CILK1, CLMP, CNNM2, CNTNAP3, COL1A2, COL3A1, COMMD5, CREB3, CSPP1, CTSA, CTSB, DAB2, DDX27,
DENND1A, DFFA, DGAT1, DIS3, DNASE2, DOK6, DPYSL2, DSEL, DYNC2I1, EBF1, EFEMP2, EFNA5, EIF3CL, EIF3L, EIF5AL1, ELP3, EPS8L1, ERGIC3, ERICH1, FAM50B, FBXL16, FBXO17, FHIP2B, FOXC1, FOXH1,
FRA10AC1, FRMD4A, GABARAP, GALNT10, GALNT16, GARS1, GASK1B, GPAT4, GPC6, GUCY1A2, HACD1, HBEGF, HOXC9, HPS1, HTR2A, HYCC1, ICAM1, ID2, IFITM3, IFT57, IFT74, IGFBP5, IGFLR1, IGFN1, INHBA,
INSR, INTS10, ISYNA1, JAK1, KANK2, KIF1C, KLF14, KLHL9, KMO, LAMP1, LIAT1, LOX, LRRC14, LRRC47, LTBP1, LYST, MAFB, MBOAT2, MED31, MMP24, MMP24OS, MOK, MOSPD1, MRPS12, MRPS21,
MTAP, MVD, MYBL1, MYH10, MYO10, MYO1C, MYOF, NALF1, NARS1, NCAM1, NCOR1, NDUFA3, NECTIN3, NFATC4, NIBAN1, NKX6-1, NME3, NNMT, NOVA1, NPC2, NREP, NRP2, NUDCD3, NUDT3, OSBPL6,
P2RX5-TAX1BP3, PAPPA, PAX8, PBDC1, PCDH1, PCM1, PDE1C, PDE4A, PDLIM5, PDZRN3, PHF20L1, PHF23, PHLDA3, PHLDB2, PLAA, PLAC9, PLIN2, PLTP, PLXDC2, PMP22, POLR1E, POLR1F, POLR3D, POU4F1, PPHLN1,
PPP2R2A, PRUNE2, PSENEN, PTN, PUF60, PVR, RAB2A, RAB39B, RAB3B, RAI14, RNASEK-C17orf49, ROBO1, RPL8, RPN2, RPS20, RSPO2, RSPO3, SACS, SAE1, SCG2, SEZ6L2, SFRP1, SFRP2, SH3PXD2A, SLC1A5,
SLC25A37, SLC25A6, SLC8A1, SLK, SLU7, SORCS3, SOX11, SOX4, SPECC1, SPOCK1, SPRY1, SRP14, SRSF12, STAM, STC2, STOML2, SULF2, SYNE2, TENT5A, THSD4, THY1, TIGD5, TIMM10, TIMM22, TMED4,
TMEM107, TMEM11, TMEM178B, TMEM47, TMEM79, TMLHE, TOPORS, TPM2, TRMT10C, TSR1, TTC19, TTC3, TUFM, TUSC1, TXNDC17, UBXN11, VCP, VGLL3, VPS53, YKT6, ZC4H2, ZCRB1, ZMYND8, ZNF385D, ZNF428

Gene set: Rna Brca2-Depleted Breast Lines GSE116943 1
Study: GSE116943
